Organism: Homo sapiens
Source: CM4AI KOLF21J CRISPRi Gene Perturbation Atlas, Harmonizome

Up-regulated genes (208):
NOTUM, CPSF2, IZUMO4, C1QTNF7, CNTF, PTPRH, CIITA, FGL2, HCRT, SAG, CFAP157, RCAN3, PRR4, VTN, CYP2W1, KLK15, ZNF648, ACKR1, SLC11A1, CLEC9A, GNMT, DNAAF8, HNF1A, NEUROD2, CD226,
CLCA1, SLC4A8, CNTN6, PMEL, CDSN, ABCC12, TLX3, RIPK4, CLDN34, ZDHHC7, DCAF8L2, PCP2, C5AR2, ITK, APOLD1, RORC, CLEC3A, OR52K1, MS4A4E, LHFPL7, ANKRD2, CMTM5, GRAPL, TMSB15C, HAO2,
SSTR1, PCDHGB3, AMER3, PRR22, COPZ2, CTXN3, SYT15, CXCL13, PSTPIP2, MTUS2, NR2F1, GPR151, ALAS2, MYO1E, OR51M1, CCL25, TOMM40L, ZNF843, SLC7A4, ATP4B, CCNB3, TMPRSS6, CHCT1, CHPF2, TMPRSS15,
ANK1, ABCA13, GPR83, FZD1, DERPC, MYF6, MLXIPL, TRPV3, CRAT, CELA3A, CCER2, BMP8A, PRELP, VTCN1, PCDHA6, HTR1B, SOWAHB, TREX2, MROH2A, KLK6, PRH2, GJC2, SPACA5, UNC93A, LAMB4,
IDI2, LMTK3, IFT74, FNDC9, NACAD, DLX6, TNIP3, BFSP2, CELF6, ATP6V1B1, TMPRSS13, ZNF845, NT5M, HBM, ABCA8, SST, SMIM31, CFAP99, RBM38, C1QTNF1, MS4A13, RFX6, KCNT2, KCNA1, C1orf162,
CD8A, LY6L, CXCR2, SPNS3, GPR33, LST1, SPATA9, EPB42, ALLC, DHH, GTF2A1, POSTN, VWA3A, CIBAR2, BOC, HCRTR1, MCHR1, PSORS1C1, DNAI2, POTEF, TFB2M, SCN1A, CD244, CRYAA, SPMIP10,
HRH1, MTIF3, KRT77, GPAT2, UBE2E3, SPATA31H1, ACOT12, IL23R, ANGPTL5, ANXA1, DQX1, STX11, MYMK, SNPH, ASPA, DLK2, LGSN, GALR2, VXN, TSPAN16, ZBED6, ITGBL1, IGFBP2, CHRNA10, NYAP2,
OLAH, CD80, PGA3, MYH14, GRXCR2, LY6G6C, ARFRP1, CELF3, ZG16B, BABAM2, NEGR1, OR13A1, EPHB3, TBX10, PAX9, FCMR, KLB, FERRY3, AKNAD1, VSIR, TRIM55, KLHL10, GAD2, SPINK4, LDHA,
SH3RF3, ELOVL3, CIMAP1D, BCL2L15, CASS4, THAP4, BTBD16, PCDHGA7

Silenced gene: NHLRC4
